Organism: Homo sapiens
Source: Enrichr library LINCS L1000 Chem Pert
Set type: genes differentially expressed after treatment with a drug or compound
Resource: https://clue.io/

Up-regulated or higher (57):
- CPS1-IT1 (CPS1 intronic transcript 1)
- CFAP410 (cilia and flagella associated protein 410)
- CRYGC (crystallin gamma C)
- BLNK (B cell linker)
- ARID4B (AT-rich interaction domain 4B)
- FHL2 (four and a half LIM domains 2)
- BNIP3 (BCL2 interacting protein 3)
- SCRN1 (secernin 1)
- CENPM (centromere protein M)
- CCNH (cyclin H)
- HESX1 (HESX homeobox 1)
- P4HA2 (prolyl 4-hydroxylase subunit alpha 2)
- TACC2 (transforming acidic coiled-coil containing protein 2)
- IGHM (immunoglobulin heavy constant mu)
- CYP1A2 (cytochrome P450 family 1 subfamily A member 2)
- AURKA (aurora kinase A)
- ALDH7A1 (aldehyde dehydrogenase 7 family member A1)
- TRIB3 (tribbles pseudokinase 3)
- CCKBR (cholecystokinin B receptor)
- DUSP1 (dual specificity phosphatase 1)
- CALM1 (calmodulin 1)
- DCUN1D4 (defective in cullin neddylation 1 domain containing 4)
- AGRN (agrin)
- DRP2 (dystrophin related protein 2)
- CCDC40 (coiled-coil domain 40 molecular ruler complex subunit)
- HLF (HLF transcription factor, PAR bZIP family member)
- PSMA7 (proteasome 20S subunit alpha 7)
- BCAT1 (branched chain amino acid transaminase 1)
- CTRB2 (chymotrypsinogen B2)
- ACAA2 (acetyl-CoA acyltransferase 2)
- CMPK1 (cytidine/uridine monophosphate kinase 1)
- MLLT11 (MLLT11 transcription factor 7 cofactor)
- PRCP (prolylcarboxypeptidase)
- BLOC1S1 (biogenesis of lysosomal organelles complex 1 subunit 1)
- ZNF821 (zinc finger protein 821)
- PRAMEF11 (PRAME family member 11)
- CRYGB (crystallin gamma B)
- GCAT (glycine C-acetyltransferase)
- PFKL (phosphofructokinase, liver type)
- GATA3 (GATA binding protein 3)
- POU5F1P4 (POU class 5 homeobox 1 pseudogene 4)
- CEACAM3 (CEA cell adhesion molecule 3)
- BCL2L10 (BCL2 like 10)
- BABAM2 (BRISC and BRCA1 A complex member 2)
- ANK2 (ankyrin 2)
- C11orf71 (chromosome 11 open reading frame 71)
- DUSP26 (dual specificity phosphatase 26)
- ALAS1 (5'-aminolevulinate synthase 1)
- BTBD7 (BTB domain containing 7)
- COPS8 (COP9 signalosome subunit 8)
- ADAMTS2 (ADAM metallopeptidase with thrombospondin type 1 motif 2)
- CLDN7 (claudin 7)
- DDX19A (DEAD-box helicase 19A)
- CCND2 (cyclin D2)
- PAGR1 (PAXIP1 associated glutamate rich protein 1)
- AFF1 (ALF transcription elongation factor 1)
- ITPR1 (inositol 1,4,5-trisphosphate receptor type 1)

Down-regulated or lower (50):
- ABCC2 (ATP binding cassette subfamily C member 2)
- ARHGAP33 (Rho GTPase activating protein 33)
- ARL4C (ARF like GTPase 4C)
- AVEN (apoptosis and caspase activation inhibitor)
- BCKDK (branched chain keto acid dehydrogenase kinase)
- BCL10 (BCL10 immune signaling adaptor)
- BIRC5 (baculoviral IAP repeat containing 5)
- BMP3 (bone morphogenetic protein 3)
- BNIP3 (BCL2 interacting protein 3)
- BRD3OS (BRD3 opposite strand)
- CD163 (CD163 molecule)
- CLEC7A (C-type lectin domain containing 7A)
- CNOT3 (CCR4-NOT transcription complex subunit 3)
- CNOT8 (CCR4-NOT transcription complex subunit 8)
- CTDP1 (CTD phosphatase 1)
- DTNA (dystrobrevin alpha)
- DUT (deoxyuridine triphosphatase)
- EDA2R (ectodysplasin A2 receptor)
- EIF5A (eukaryotic translation initiation factor 5A)
- FAM149B1 (family with sequence similarity 149 member B1)
- GGA2 (golgi associated, gamma adaptin ear containing, ARF binding protein 2)
- GPATCH1 (G-patch domain containing 1)
- HAVCR1 (hepatitis A virus cellular receptor 1)
- HAX1 (HCLS1 associated protein X-1)
- HBB (hemoglobin subunit beta)
- HNRNPA3 (heterogeneous nuclear ribonucleoprotein A3)
- HUNK (hormonally up-regulated Neu-associated kinase)
- HUS1 (HUS1 checkpoint clamp component)
- ICAM1 (intercellular adhesion molecule 1)
- ID4 (inhibitor of DNA binding 4)
- IFNA14 (interferon alpha 14)
- IFT81 (intraflagellar transport 81)
- IL22RA1 (interleukin 22 receptor subunit alpha 1)
- IMPDH1 (inosine monophosphate dehydrogenase 1)
- ITFG2 (integrin alpha FG-GAP repeat containing 2)
- KDM3A (lysine demethylase 3A)
- LEPR (leptin receptor)
- LINC00472 (long independently transcribed non-coding RNA 472)
- MARS1 (methionyl-tRNA synthetase 1)
- MIF (macrophage migration inhibitory factor)
- NOX4 (NADPH oxidase 4)
- NQO2 (N-ribosyldihydronicotinamide:quinone dehydrogenase 2)
- NRF1 (nuclear respiratory factor 1)
- PPP1R14B (protein phosphatase 1 regulatory inhibitor subunit 14B)
- RABEPK (Rab9 effector protein with kelch motifs)
- SMC3 (structural maintenance of chromosomes 3)
- TAF4 (TATA-box binding protein associated factor 4)
- TAOK2 (TAO kinase 2)
- TCF12 (transcription factor 12)
- WASHC3 (WASH complex subunit 3)

Gene list: CPC013 HCC515 6H-BRD-K15107389-10.0
